Organism: Homo sapiens
Source: Enrichr library Sciplex Drug Perturbation Signatures 2025
Set type: genes differentially expressed after treatment with a drug or compound
Resource: https://jaspar.elixir.no/

Up-regulated or higher (499):
ABCA3, ABCC4, ABCC5, ABHD3, ABL1, ABO, ACER3, ACSL4, ACTR3C, ACYP2, ADAMTS14, ADAMTS3, ADAR, ADD2, ADGRB3, ADIPOR2, AFF1, AFG1L, AGAP1, AGAP3, AGL, AHI1, AIG1, AKIRIN1, ANK1,
ANKLE2, ANKMY1, ANKRD23, ANO10, ARFGEF1, ARG2, ARHGAP18, ARHGAP24, ARHGAP28, ARHGAP5, ARHGAP6, ARID3B, ARID4B, ARL15, ARRB1, ASCC3, ASH1L, ASH2L, ASPH, ASXL1, ASXL2, ATL2, ATP11B, ATP11C, ATP13A3,
ATP1B3, ATP5PB, ATP6V1A, ATXN2, AVL9, BABAM2, BCL2L1, BCL6, BCR, BET1, BICD1, BIRC6, BMAL2, BRIP1, BRWD1, CAMKMT, CARD11, CASP9, CBFB, CBL, CBX3, CCNY, CD53, CDC42BPA, CDH12,
CDK13, CDKAL1, CELF1, CELF2, CEMIP2, CEP85L, CFAP161, CFLAR, CHCHD3, CHD1, CLEC16A, CLSPN, CMIP, CMPK1, CNKSR3, CNOT4, COMMD7, COP1, CORO1C, CPEB4, CPED1, CPPED1, CSPP1, CTDSPL, CTTN,
CUL5, CYBRD1, DCBLD2, DCUN1D1, DDX46, DHX29, DIDO1, DLG1, DLGAP3, DMD, DNAH14, DNAJB14, DNAJB6, DNAJC9, DNMT1, DNPEP, DOCK11, DOCK8, DOCK9, DPF3, DPH6, DPP8, DYM, DYNC2I1, DYRK1A,
EHMT1, ELAPOR2, ELF2, ELOVL7, EML2, ENPP3, EPB41, ERBIN, ERC1, ERI1, ETFA, EXO1, EXOC3L2, EYS, FAM13A, FAM13B, FAM168A, FAM184A, FAM193B, FAM91A1, FBXO11, FER, FGD6, FGF13, FHIT,
FNBP1, FRMD3, GAB2, GABBR1, GABRG3, GALNT1, GALNT5, GBE1, GCN1, GDA, GEN1, GMEB1, GNAS, GNGT1, GPATCH8, GPC5, GRB2, GSE1, GSK3B, GTF2B, HEATR3, HERC1, HIPK1, HM13, HS2ST1,
IARS2, IFT25, IGF2BP2, IGF2BP3, IL12RB2, IL16, IL1R1, IMMP2L, INVS, JMJD1C, KANSL3, KAT2B, KCMF1, KCNK1, KCNQ5, KCTD20, KDM5B, KDM6A, KIAA0586, KIAA1328, KIF13A, KIF13B, KIF1B, KMT2C, KPNA1,
LARP1, LASP1, LATS1, LCLAT1, LCORL, LIN9, LLGL2, LNPEP, LRBA, LRCH3, LRRC61, LYPLA1, LYRM4, MACROD1, MAML2, MAN1A1, MAN2A1, MANBA, MAP2K5, MAP3K5, MAP4K3, MAP4K5, MAPK8, MAPK8IP3, MARK2,
MARK4, MAVS, MBNL1, MBTD1, MCPH1, MCTP1, MED13, MED15, MED27, METTL8, MICU1, MLLT10, MOK, MOSMO, MPZL1, MROH1, MSI2, MTA3, MYO16, MYO19, MYO3B, MYO9A, N4BP2L2, NACC1, NALF1,
NARS2, NAV1, NBAS, NCALD, NCAM2, NCKAP1, NCOA1, NCOA3, NEK7, NFAT5, NFATC3, NFE2L2, NFIA, NFU1, NME7, NOL4L, NR6A1, NRDC, NUBPL, NUP160, NVL, OLA1, OR2AT4, OSBPL3, OSBPL8,
PACS1, PAIP2, PAPSS1, PARD3, PCDH9, PCDHB16, PCMT1, PCSK6, PDE3B, PHF21A, PHTF2, PI4KA, PIAS1, PIGN, PILRB, PITPNA, PKM, PKP4, PLAGL1, PLD3, PLEKHM2, PMEPA1, POLA1, POLR3C, POU2F1,
PPARGC1B, PPIG, PPM1E, PPP1R12B, PPP2R5C, PPP3CA, PPP6R3, PRIM2, PRKACB, PRR12, PSMA1, PTGER3, PTPN4, PUS1, PXDN, QSER1, QTMAN, RAB10, RABGAP1L, RABGEF1, RAD9A, RAI14, RALGAPA2, RALY, RANBP2,
RAP1B, RAPGEF2, RBL1, RCAN1, RCOR1, RCSD1, REEP5, RERE, RFX7, RICTOR, RIPOR3, RLF, RNF24, RORA, RPAP3, RPL18A, RPS6KA1, RPS6KA3, RSF1, RYBP, S100PBP, SACS, SAMD4A, SART3, SCAMP4,
SCARB1, SCN9A, SDCCAG8, SEC24D, SELENOI, SEPTIN6, SERPINB6, SFMBT2, SFXN5, SH2B3, SH3GL1, SIPA1L1, SKA2, SLC22A23, SLC25A21, SLC25A23, SLC25A37, SLC25A40, SLC2A13, SLC44A5, SLC5A3, SMIM44, SMYD3, SND1, SNX29,
SNX9, SORT1, SP3, SPAG9, SPATS2, SPG7, SPIRE1, SPRED2, SPTB, SREBF1, SRPK2, SS18L1, SSBP2, SSH2, ST3GAL2, ST6GAL1, ST8SIA6, STAG2, STAU2, STK24, STK38, STON2, STRBP, STRIP2, SUSD3,
SYCP2L, SYMPK, SZT2, TAB2, TALDO1, TANGO2, TAPBP, TAPT1, TARS1, TASOR2, TBC1D5, TBCE, TBX15, TCERG1, TCF12, TCF7L2, TEAD1, TEC, TENT4A, TGFB1, THOC2, THRB, THUMPD2, TMEM135, TMEM181,
TMEM245, TMEM63A, TNFRSF1B, TNNT1, TNRC18, TRA2A, TRAF3, TRAP1, TRNAU1AP, TRPS1, TTC17, TTL, TUSC3, TWSG1, TXNDC9, TYW1B, UBE2D3, UBE2E1, UBE2L3, UBE2O, UBE3C, UBE3D, UBR1, UIMC1, UNC13D,
UPF2, UQCC1, USP20, USP24, USP32, USP6NL, USP8, USP9X, VEZT, VKORC1L1, VPS13B, VPS41, VTI1A, WASL, WDR4, WDR62, WDR76, WHRN, WNK1, WNT5B, WT1, XPR1, YARS1, YES1, ZBTB38,
ZCCHC7, ZDHHC14, ZEB1, ZFAND3, ZFP36L2, ZFYVE28, ZMIZ1, ZMYND8, ZNF275, ZNF385D, ZNF487, ZNF609, ZNF655, ZNF778, ZNF785, ZNF789, ZNF804A, ZNF804B, ZNF846, ZNRF1, ZRANB3, ZSCAN5A, ZSWIM6, ZZZ3

Down-regulated or lower (498):
AARS1, ACBD3, ACSS2, ACTN4, ACTR2, ADCY7, ADNP, AFG2A, AHCY, AK8, AKAP9, AKR1A1, ALDH1A2, AMBRA1, ANAPC5, ANKIB1, ANTXR2, AOPEP, AP3B1, ARHGAP21, ARHGEF12, ARID1A, ARID2, ARIH1, ASPM,
ATAD2, ATAD2B, ATAD5, ATG7, ATP5F1B, ATP5MC2, ATRX, ATXN7L1, BAZ1A, BBX, BCAS3, BCAT1, BCKDHB, BCLAF1, BCOR, BDP1, BLTP2, BLTP3A, BMP2K, BOD1L1, BRCA1, BSG, BUB1B, CALN1, CALR,
CANX, CAP1, CAPN2, CBX5, CCDC47, CCDC57, CCDC88A, CCNF, CCT3, CD44, CD81, CDC42SE2, CDIN1, CDK4, CDK6, CENPE, CENPF, CENPP, CEP57L1, CERS6, CHCHD2, CHD4, CHD8, CKAP5, CLIC1,
CLIP1, CNOT10, COA7, COG7, COMMD10, COPA, COX4I1, COX6A1, COX8A, CRADD, CRPPA, CSDE1, CSE1L, CTCF, CTSB, CTSD, CYP20A1, DARS1, DCAF7, DDI2, DDOST, DDX52, DHX30, DIAPH1, DIAPH3,
DIP2B, DKC1, DLK1, DNAJC11, DYNC1H1, EEF1A1, EEF2, EIF2B3, EIF3I, EIF3J, EIF4G1, EIF4G2, EIF5AL1, ELOF1, ELOVL5, ENO1, ENOSF1, EPRS1, ESCO1, ESD, ESYT1, EXOC4, EXT1, EYA3, FAF2,
FAM133B, FASN, FBXO42, FBXW7, FLNA, FNDC3B, FOXK2, FTL, FUCA2, GALK2, GALM, GANAB, GAPDH, GAPVD1, GART, GATAD1, GCLM, GFOD1, GFPT1, GGNBP2, GGT7, GIGYF2, GLO1, GMPR, GOLGA2,
GOLGA4, GPATCH4, GSR, GSTP1, H2BC15, H3C4, HADHA, HBA1, HBG1, HDAC1, HDGF, HEATR1, HLA-E, HMGA1, HNRNPC, HNRNPF, HNRNPU, HNRNPUL1, HP1BP3, HSP90AA1, HSP90AB1, HSP90B1, HSPA5, HSPA8, HSPB1,
HSPD1, HYOU1, ICA1, IL6ST, INSIG1, INTS6L, IPO7, ITCH, IWS1, JAK1, JARID2, JUP, KANSL1, KDELR1, KDM3B, KDM4C, KHDRBS1, KIDINS220, KIF14, KIF18B, KIF20B, KIF21A, KMT2E, KMT5B, KPNB1,
KRT8, KTN1, LAPTM5, LDHA, LDHB, LDLR, LIAS, LMNA, LOC112694756, LRIF1, MACF1, MAGT1, MAP1B, MAPK14, MARCHF3, MARF1, MARK3, MBD4, MBD5, MCAM, MCCC1, MDN1, MECP2, MEIS2, MESD,
METTL15, METTL16, MFGE8, MGAT5, MKI67, MLEC, MRPL13, MRTO4, MTCL2, MTERF1, MTHFD1L, MUSK, MVD, MYADM, MYO1D, MZT2A, NAA15, NAP1L1, NASP, NCAPD2, NCAPG2, NCOA4, NCOR1, NDUFAB1, NEDD4,
NGLY1, NIBAN1, NLK, NOL7, NR2C2, NSD1, NSMCE2, NT5DC1, NUCB1, NUP214, NUP42, NUP58, NUP98, OXA1L, P4HA1, P4HB, PA2G4, PABPC1, PARD3B, PARK7, PARP1, PAXBP1, PBK, PBRM1, PDCD6IP,
PDIA3, PDIA4, PDIA6, PDS5A, PDXK, PGPEP1, PHC3, PHKB, PICALM, PIK3C3, PIK3CB, PIKFYVE, PITX1, PKIB, PLEC, PLIN3, PNN, PNPT1, POLE2, POLG2, POLR1A, POLR1B, POLR2E, POM121, POMP,
POT1, POTEF, PPA1, PPIB, PPP1R9B, PPP2R2A, PPP2R2D, PRDX2, PRKCB, PRKCSH, PRKDC, PROC, PRRC2C, PSMD14, PSME4, PTEN, PTGES3, PTPN11, PTPRA, PUM3, R3HDM2, RAB11FIP1, RAB2A, RAB3GAP1, RALGAPA1,
RANBP1, RANBP9, RAVER1, RB1CC1, RBM25, RBMX, RC3H1, REPS1, RFWD3, RHEB, RNF168, RNF213, RNF217, RNF38, RPL11, RPL13A, RPL15, RPL18, RPL19, RPL27A, RPL28, RPL29, RPL30, RPL32, RPL36,
RPL37, RPL38, RPL39, RPL6, RPL9, RPLP0, RPLP1, RPLP2, RPN1, RPS11, RPS12, RPS14, RPS15, RPS16, RPS18, RPS2, RPS20, RPS27, RPS28, RPS3, RPS5, RPS8, RPSA, RRP1B, RSBN1L,
RSL24D1, RSRC1, RUFY2, RUNX1, SACK1A, SAMSN1, SCD, SEC14L1, SEC31A, SEC63, SEH1L, SEMA4B, SENP5, SEPTIN9, SET, SFSWAP, SFTPA2, SIL1, SKIC3, SLC1A5, SLC25A12, SLC25A13, SLC25A17, SLC25A3, SLC2A3,
SLC38A1, SLC39A6, SLC45A4, SLC7A11, SMAD5, SMARCA4, SMARCC1, SMARCC2, SMC1A, SMCHD1, SORCS1, SOS1, SPC24, SPTBN1, SRBD1, SRGN, SRSF4, SSR1, ST3GAL3, STXBP5, SYNJ1, SZRD1, TACC1, TAF1, TAF3,
TAGLN2, TANGO6, TAOK1, TAOK3, TENM1, TENT2, TFDP2, TFPI, TGOLN2, THADA, THRAP3, TIMP1, TKT, TLN1, TMBIM6, TMCC1, TMED10, TMEM161B, TMEM168, TMEM87A, TMPO, TMSB10, TNIK, TNPO3, TOP2A,
TOP2B, TPI1, TPR, TPX2, TRAM1, TRIM56, TRPC4AP, TSLIG1, TTC7B, TUBA1B, TUBB, TUFM, TXNDC12, TXNIP, UBA52, UBC, UBE2H, UBE2K, UBE3A, UBR2, UBR4, UQCRH, USP15, USP3, VARS1,
VIM, VPS13D, VPS26A, VPS72, VTA1, WARS1, WASF2, WDPCP, WSB1, XKR3, XPO1, XXYLT1, YWHAB, YWHAQ, YY1, ZC3H4, ZC3HC1, ZDHHC5, ZEB2, ZFPM2, ZNF106, ZNF148, ZNF207

Gene list: K562 MERCAPTOPURINE 100NM 24H
